# S-Adenosyl-L-methionine (disulfate tosylate)_HepG2/C3A

Organism: Homo sapiens
Source: Harmonizome dataset Tahoe Therapeutics Tahoe 100M Perturbation Atlas
Set type: drug perturbation
Association: gene-drug perturbation associations by differential expression of gene following drug perturbation
Measurement: gene expression by RNA-seq

S-Adenosyl-L-methionine (disulfate tosylate) perturbation in HepG2/C3A cell line (Tahoe Therapeutics)

Increased expression (100):
- IGF2 (insulin like growth factor 2)
- AKAP12 (A-kinase anchoring protein 12)
- GBE1 (1,4-alpha-glucan branching enzyme 1)
- SAMD4A (sterile alpha motif domain containing 4A)
- HIVEP2 (HIVEP zinc finger 2)
- ATXN1 (ataxin 1)
- ASPH (aspartate beta-hydroxylase)
- AGAP1 (ArfGAP with GTPase domain, ankyrin repeat and PH domain 1)
- GMDS (GDP-mannose 4,6-dehydratase)
- FRMD5 (FERM domain containing 5)
- RNF213 (ring finger protein 213)
- TNS1 (tensin 1)
- PLOD2 (procollagen-lysine,2-oxoglutarate 5-dioxygenase 2)
- DTNA (dystrobrevin alpha)
- PDLIM5 (PDZ and LIM domain 5)
- HSPA5 (heat shock protein family A (Hsp70) member 5)
- EHBP1 (EH domain binding protein 1)
- GK (glycerol kinase)
- ATP10A (ATPase phospholipid transporting 10A (putative))
- ROBO1 (roundabout guidance receptor 1)
- INTS6 (integrator complex subunit 6)
- KIAA1217 (KIAA1217)
- GRB10 (growth factor receptor bound protein 10)
- FAM107B (family with sequence similarity 107 member B)
- TRIO (trio Rho guanine nucleotide exchange factor)
- EEF1A1 (eukaryotic translation elongation factor 1 alpha 1)
- ABTB2 (ankyrin repeat and BTB domain containing 2)
- CHST15 (carbohydrate sulfotransferase 15)
- STAT1 (signal transducer and activator of transcription 1)
- SLC41A2 (solute carrier family 41 member 2)
- ERN1 (endoplasmic reticulum to nucleus signaling 1)
- HPCAL1 (hippocalcin like 1)
- CANX (calnexin)
- SPSB1 (splA/ryanodine receptor domain and SOCS box containing 1)
- GFPT1 (glutamine--fructose-6-phosphate transaminase 1)
- KDM3A (lysine demethylase 3A)
- FAM13A (family with sequence similarity 13 member A)
- RIGI (RNA sensor RIG-I)
- HOOK2 (hook microtubule tethering protein 2)
- GCLC (glutamate-cysteine ligase catalytic subunit)
- FMNL2 (formin like 2)
- NPAS2 (neuronal PAS domain protein 2)
- LPP (LIM domain containing preferred translocation partner in lipoma)
- FUS (FUS DNA/RNA binding protein)
- ZBTB20 (zinc finger and BTB domain containing 20)
- KDM4B (lysine demethylase 4B)
- ZHX2 (zinc fingers and homeoboxes 2)
- NDRG1 (N-myc downstream regulated 1)
- RERE (arginine-glutamic acid dipeptide repeats)
- COL7A1 (collagen type VII alpha 1 chain)
- MTHFD1L (methylenetetrahydrofolate dehydrogenase (NADP+ dependent) 1 like)
- MAP2K1 (mitogen-activated protein kinase kinase 1)
- SUPT3H (SPT3 homolog, SAGA and STAGA complex component)
- CCNY (cyclin Y)
- INSIG2 (insulin induced gene 2)
- KYNU (kynureninase)
- SLC9A1 (solute carrier family 9 member A1)
- PCCA (propionyl-CoA carboxylase subunit alpha)
- HDAC4 (histone deacetylase 4)
- PTPRN2 (protein tyrosine phosphatase receptor type N2)
- HSPH1 (heat shock protein family H (Hsp110) member 1)
- SP100 (SP100 nuclear body protein)
- SPTBN1 (spectrin beta, non-erythrocytic 1)
- MYO1B (myosin IB)
- KDM4C (lysine demethylase 4C)
- SIPA1L1 (signal induced proliferation associated 1 like 1)
- IARS1 (isoleucyl-tRNA synthetase 1)
- PTPRG (protein tyrosine phosphatase receptor type G)
- UBR4 (ubiquitin protein ligase E3 component n-recognin 4)
- FBXO42 (F-box protein 42)
- DUSP16 (dual specificity phosphatase 16)
- HOMER1 (homer scaffold protein 1)
- ADARB1 (adenosine deaminase RNA specific B1)
- SQSTM1 (sequestosome 1)
- SND1 (staphylococcal nuclease and tudor domain containing 1)
- EXT1 (exostosin glycosyltransferase 1)
- PLXDC2 (plexin domain containing 2)
- TTC28 (tetratricopeptide repeat domain 28)
- HM13 (histocompatibility minor 13)
- USP37 (ubiquitin specific peptidase 37)
- PLEC (plectin)
- NABP1 (nucleic acid binding protein 1)
- NGLY1 (N-glycanase 1)
- PFKFB4 (6-phosphofructo-2-kinase/fructose-2,6-biphosphatase 4)
- RSRP1 (arginine and serine rich protein 1)
- FAM219A (family with sequence similarity 219 member A)
- MYO6 (myosin VI)
- PITPNC1 (phosphatidylinositol transfer protein cytoplasmic 1)
- RAD51B (RAD51 paralog B)
- SLC7A11 (solute carrier family 7 member 11)
- ARHGAP21 (Rho GTPase activating protein 21)
- ZFAND3 (zinc finger AN1-type containing 3)
- IQSEC1 (IQ motif and Sec7 domain ArfGEF 1)
- PGM3 (phosphoglucomutase 3)
- TRMT11 (tRNA methyltransferase 11)
- SEC31A (SEC31 homolog A, COPII component)
- ATP2A2 (ATPase sarcoplasmic/endoplasmic reticulum Ca2+ transporting 2)
- SHB (SH2 domain containing adaptor protein B)
- HERPUD1 (homocysteine inducible ER protein with ubiquitin like domain 1)
- MACF1 (microtubule actin crosslinking factor 1)

Decreased expression (100):
- SERPINA1 (serpin family A member 1)
- SERPINE1 (serpin family E member 1)
- C3 (complement C3)
- SERPINA3 (serpin family A member 3)
- APOB (apolipoprotein B)
- MT2A (metallothionein 2A)
- TIMP1 (TIMP metallopeptidase inhibitor 1)
- GAPDH (glyceraldehyde-3-phosphate dehydrogenase)
- FN1 (fibronectin 1)
- GPC3 (glypican 3)
- RPS6 (ribosomal protein S6)
- SLC38A2 (solute carrier family 38 member 2)
- RPS12 (ribosomal protein S12)
- FTL (ferritin light chain)
- RPL11 (ribosomal protein L11)
- ENO1 (enolase 1)
- NKD1 (NKD inhibitor of Wnt signaling pathway 1)
- TF (transferrin)
- ELL2 (elongation factor for RNA polymerase II 2)
- RPL37A (ribosomal protein L37a)
- RPS19 (ribosomal protein S19)
- RPS8 (ribosomal protein S8)
- GPAM (glycerol-3-phosphate acyltransferase, mitochondrial)
- FBF1 (Fas binding factor 1)
- RPLP1 (ribosomal protein lateral stalk subunit P1)
- RPS3 (ribosomal protein S3)
- TRIM26 (tripartite motif containing 26)
- RPL12 (ribosomal protein L12)
- TPT1 (tumor protein, translationally-controlled 1)
- CPE (carboxypeptidase E)
- RPL31 (ribosomal protein L31)
- ITPR2 (inositol 1,4,5-trisphosphate receptor type 2)
- DSPP (dentin sialophosphoprotein)
- IGFBP1 (insulin like growth factor binding protein 1)
- CCL20 (C-C motif chemokine ligand 20)
- RPLP0 (ribosomal protein lateral stalk subunit P0)
- MAN1A1 (mannosidase alpha class 1A member 1)
- VPS54 (VPS54 subunit of GARP complex)
- DLC1 (DLC1 Rho GTPase activating protein)
- RPL35A (ribosomal protein L35a)
- TMSB10 (thymosin beta 10)
- APOE (apolipoprotein E)
- CFB (complement factor B)
- RPL26 (ribosomal protein L26)
- RACK1 (receptor for activated C kinase 1)
- RPS24 (ribosomal protein S24)
- EML4 (EMAP like 4)
- TM4SF1 (transmembrane 4 L six family member 1)
- ACSL4 (acyl-CoA synthetase long chain family member 4)
- EGR1 (early growth response 1)
- ARHGAP9 (Rho GTPase activating protein 9)
- LOC112694756 (uncharaterized LOC112694756)
- RPL34 (ribosomal protein L34)
- RPS27A (ribosomal protein S27a)
- RPL23 (ribosomal protein L23)
- RPS14 (ribosomal protein S14)
- ATP1A4 (ATPase Na+/K+ transporting subunit alpha 4)
- APOA1 (apolipoprotein A1)
- A2M (alpha-2-macroglobulin)
- PABPC1 (poly(A) binding protein cytoplasmic 1)
- RPLP2 (ribosomal protein lateral stalk subunit P2)
- LMCD1 (LIM and cysteine rich domains 1)
- LYZ (lysozyme)
- RPS23 (ribosomal protein S23)
- B2M (beta-2-microglobulin)
- ITGB1 (integrin subunit beta 1)
- MBNL3 (muscleblind like splicing regulator 3)
- RALGAPA2 (Ral GTPase activating protein catalytic subunit alpha 2)
- ITIH2 (inter-alpha-trypsin inhibitor heavy chain 2)
- AHSG (alpha 2-HS glycoprotein)
- PTBP3 (polypyrimidine tract binding protein 3)
- HSP90AB1 (heat shock protein 90 alpha family class B member 1)
- APOA2 (apolipoprotein A2)
- APLP2 (amyloid beta precursor like protein 2)
- ATP1B1 (ATPase Na+/K+ transporting subunit beta 1)
- RPS17 (ribosomal protein S17)
- GDF15 (growth differentiation factor 15)
- RPL5 (ribosomal protein L5)
- RPS13 (ribosomal protein S13)
- PERP (p53 apoptosis effector related to PMP22)
- RPL37 (ribosomal protein L37)
- RPS5 (ribosomal protein S5)
- ITGAV (integrin subunit alpha V)
- FTH1 (ferritin heavy chain 1)
- PTCHD4 (patched domain containing 4)
- KIF5B (kinesin family member 5B)
- PTPN12 (protein tyrosine phosphatase non-receptor type 12)
- TGFBR2 (transforming growth factor beta receptor 2)
- RTN4 (reticulon 4)
- MALT1 (MALT1 paracaspase)
- LRRTM4 (leucine rich repeat transmembrane neuronal 4)
- PRRC2C (proline rich coiled-coil 2C)
- RPL9 (ribosomal protein L9)
- RPL32 (ribosomal protein L32)
- SLC6A14 (solute carrier family 6 member 14)
- AMBP (alpha-1-microglobulin/bikunin precursor)
- RBM25 (RNA binding motif protein 25)
- PAWR (pro-apoptotic WT1 regulator)
- KTN1 (kinectin 1)
- PCBP2 (poly(rC) binding protein 2)
